Organism: Homo sapiens
Source: Enrichr library LINCS L1000 Chem Pert
Set type: genes differentially expressed after treatment with a drug or compound
Resource: https://clue.io/

Up-regulated or higher (72):
- AASS (aminoadipate-semialdehyde synthase)
- ABCF2 (ATP binding cassette subfamily F member 2)
- ADH5 (alcohol dehydrogenase 5 (class III), chi polypeptide)
- AKAP9 (A-kinase anchoring protein 9)
- ALDOB (aldolase, fructose-bisphosphate B)
- AMT (aminomethyltransferase)
- AMZ2 (archaelysin family metallopeptidase 2)
- ANKRD12 (ankyrin repeat domain 12)
- AP1M2 (adaptor related protein complex 1 subunit mu 2)
- APBB2 (amyloid beta precursor protein binding family B member 2)
- ARFRP1 (ARF related protein 1)
- ASRGL1 (asparaginase and isoaspartyl peptidase 1)
- ATP2B1 (ATPase plasma membrane Ca2+ transporting 1)
- BAG4 (BAG cochaperone 4)
- BAHCC1 (BAH domain and coiled-coil containing 1)
- BAZ2A (bromodomain adjacent to zinc finger domain 2A)
- BBS4 (Bardet-Biedl syndrome 4)
- BMP8B (bone morphogenetic protein 8b)
- C2orf68 (chromosome 2 open reading frame 68)
- CCL25 (C-C motif chemokine ligand 25)
- CCR9 (C-C motif chemokine receptor 9)
- CD33 (CD33 molecule)
- CD81 (CD81 molecule)
- CDH15 (cadherin 15)
- CDHR1 (cadherin related family member 1)
- CEBPZ (CCAAT enhancer binding protein zeta)
- CENPC (centromere protein C)
- CLN3 (CLN3 lysosomal/endosomal transmembrane protein, battenin)
- COCH (cochlin)
- CREB1 (cAMP responsive element binding protein 1)
- DICER1 (dicer 1, ribonuclease III)
- DNASE1L1 (deoxyribonuclease 1 like 1)
- EFCAB11 (EF-hand calcium binding domain 11)
- EIF1AX (eukaryotic translation initiation factor 1A X-linked)
- ELAVL1 (ELAV like RNA binding protein 1)
- EMILIN1 (elastin microfibril interfacer 1)
- EML3 (EMAP like 3)
- EPAS1 (endothelial PAS domain protein 1)
- ERGIC3 (ERGIC and golgi 3)
- ERLIN1 (ER lipid raft associated 1)
- FAM149B1 (family with sequence similarity 149 member B1)
- FBXW10B (F-box and WD repeat domain containing 10B)
- FH (fumarate hydratase)
- GAS2 (growth arrest specific 2)
- GLUL (glutamate-ammonia ligase)
- HADH (hydroxyacyl-CoA dehydrogenase)
- HEBP1 (heme binding protein 1)
- HSP90B1 (heat shock protein 90 beta family member 1)
- HSPH1 (heat shock protein family H (Hsp110) member 1)
- IGHM (immunoglobulin heavy constant mu)
- KANSL1L (KAT8 regulatory NSL complex subunit 1 like)
- KCNJ12 (potassium inwardly rectifying channel subfamily J member 12)
- LOXL1 (lysyl oxidase like 1)
- LYRM1 (LYR motif containing 1)
- MBNL2 (muscleblind like splicing regulator 2)
- MELK (maternal embryonic leucine zipper kinase)
- P4HA2 (prolyl 4-hydroxylase subunit alpha 2)
- PDIA3 (protein disulfide isomerase family A member 3)
- PKP3 (plakophilin 3)
- PRR5 (proline rich 5)
- PTK2B (protein tyrosine kinase 2 beta)
- REX1BD (required for excision 1-B domain containing)
- RITA1 (RBPJ interacting and tubulin associated 1)
- SEC22B (SEC22 homolog B, vesicle trafficking protein)
- SH3BP5 (SH3 domain binding protein 5)
- SLC27A3 (solute carrier family 27 member 3)
- SMNDC1 (survival motor neuron domain containing 1)
- SYNGR3 (synaptogyrin 3)
- TMEM258 (transmembrane protein 258)
- USP14 (ubiquitin specific peptidase 14)
- ZNF586 (zinc finger protein 586)
- ZNF862 (zinc finger protein 862)

Down-regulated or lower (54):
- ALDH9A1 (aldehyde dehydrogenase 9 family member A1)
- ALDOA (aldolase, fructose-bisphosphate A)
- APAF1 (apoptotic peptidase activating factor 1)
- ARSD (arylsulfatase D)
- ATP5MJ (ATP synthase membrane subunit j)
- ATP6V0C (ATPase H+ transporting V0 subunit c)
- ATXN10 (ataxin 10)
- CCND2 (cyclin D2)
- CDC14A (cell division cycle 14A)
- CDC14B (cell division cycle 14B)
- CDX4 (caudal type homeobox 4)
- CEP72 (centrosomal protein 72)
- CLEC1B (C-type lectin domain family 1 member B)
- CNOT4 (CCR4-NOT transcription complex subunit 4)
- COMMD8 (COMM domain containing 8)
- CTTN (cortactin)
- CYP51A1 (cytochrome P450 family 51 subfamily A member 1)
- DENND1A (DENN domain containing 1A)
- DSN1 (DSN1 component of MIS12 kinetochore complex)
- DYNC1LI2 (dynein cytoplasmic 1 light intermediate chain 2)
- EDA2R (ectodysplasin A2 receptor)
- EHD1 (EH domain containing 1)
- ETF1 (eukaryotic translation termination factor 1)
- FUBP1 (far upstream element binding protein 1)
- GABBR2 (gamma-aminobutyric acid type B receptor subunit 2)
- IARS2 (isoleucyl-tRNA synthetase 2, mitochondrial)
- ICMT (isoprenylcysteine carboxyl methyltransferase)
- ITGA2B (integrin subunit alpha 2b)
- JMJD7 (jumonji domain containing 7)
- KDELR2 (KDEL endoplasmic reticulum protein retention receptor 2)
- MEIS3P1 (Meis homeobox 3 pseudogene 1)
- MTMR7 (myotubularin related protein 7)
- NBR1 (NBR1 autophagy cargo receptor)
- NQO2 (N-ribosyldihydronicotinamide:quinone dehydrogenase 2)
- P2RY2 (purinergic receptor P2Y2)
- PDE4DIP (phosphodiesterase 4D interacting protein)
- PLCB3 (phospholipase C beta 3)
- PLSCR2 (phospholipid scramblase 2)
- PLXDC1 (plexin domain containing 1)
- PLXNA1 (plexin A1)
- PPP2R5D (protein phosphatase 2 regulatory subunit B'delta)
- RNASEH2A (ribonuclease H2 subunit A)
- RPL18 (ribosomal protein L18)
- RREB1 (ras responsive element binding protein 1)
- SGF29 (SAGA complex associated factor 29)
- SLC22A1 (solute carrier family 22 member 1)
- SLC29A1 (solute carrier family 29 member 1 (Augustine blood group))
- SLC38A6 (solute carrier family 38 member 6)
- SMYD3 (SET and MYND domain containing 3)
- SPINK2 (serine peptidase inhibitor Kazal type 2)
- SSTR3 (somatostatin receptor 3)
- TAX1BP1 (Tax1 binding protein 1)
- TCFL5 (transcription factor like 5)
- UBR5 (ubiquitin protein ligase E3 component n-recognin 5)

Gene set: CPC010 MCF7 6H-BRD-K05331696-10.0
